Organism: Homo sapiens
Source: Enrichr library Table Mining of CRISPR Studies
Set type: hits from tables of published CRISPR screens

Genes (57):
- ABCC1 (ATP binding cassette subfamily C member 1 (ABCC1 blood group))
- ACAT1 (acetyl-CoA acetyltransferase 1)
- ADK (adenosine kinase)
- ALR
- ASPA (aspartoacylase)
- ASPS
- ATIC (5-aminoimidazole-4-carboxamide ribonucleotide formyltransferase/IMP cyclohydrolase)
- BEX3 (brain expressed X-linked 3)
- CAVIN4 (caveolae associated protein 4)
- CLPP (caseinolytic mitochondrial matrix peptidase proteolytic subunit)
- CLPX (caseinolytic mitochondrial matrix peptidase chaperone subunit X)
- DNAJB6 (DnaJ heat shock protein family (Hsp40) member B6)
- EEFSEC (eukaryotic elongation factor, selenocysteine-tRNA specific)
- F8 (coagulation factor VIII)
- FICD (FIC domain protein adenylyltransferase)
- FLII (FLII actin remodeling protein)
- GATB (glutamyl-tRNA amidotransferase subunit B)
- GATC (glutamyl-tRNA amidotransferase subunit C)
- GNAS (GNAS complex locus)
- GRPEL1 (GrpE like 1, mitochondrial)
- HCP
- HYPF
- KLK4 (kallikrein related peptidase 4)
- LARS1 (leucyl-tRNA synthetase 1)
- MAGEA3 (MAGE family member A3)
- MCAT (malonyl-CoA-acyl carrier protein transacylase)
- NDK
- PHKA2 (phosphorylase kinase regulatory subunit alpha 2)
- PNK
- PRKG1 (protein kinase cGMP-dependent 1)
- PROS1 (protein S)
- PRPF40B (pre-mRNA processing factor 40B)
- PSD (pleckstrin and Sec7 domain containing)
- PTDSS1 (phosphatidylserine synthase 1)
- PTH (parathyroid hormone)
- PURA (purine rich element binding protein A)
- PURB (purine rich element binding protein B)
- RAD51 (RAD51 recombinase)
- RBFA (ribosome binding factor A)
- RIT2 (Ras like without CAAX 2)
- RPE (ribulose-5-phosphate-3-epimerase)
- RPSA (ribosomal protein SA)
- SERPINA1 (serpin family A member 1)
- SERPINA2 (serpin family A member 2 (gene/pseudogene))
- SERS
- SETD2 (SET domain containing 2, histone lysine methyltransferase)
- SLC19A2 (solute carrier family 19 member 2)
- SLC41A1 (solute carrier family 41 member 1)
- SPAG9 (sperm associated antigen 9)
- STX8 (syntaxin 8)
- TGT
- THRB (thyroid hormone receptor beta)
- TJAP1 (tight junction associated protein 1)
- TRIM25 (tripartite motif containing 25)
- TRX
- UNG (uracil DNA glycosylase)
- UPP

Gene set: Supplemental, PMC5013579 (Tablesupplemental)
Study: PMC5013579
